BRD-K55044152
Homo sapiens, Harmonizome dataset LINCS L1000 CMAP Chemical Perturbation Consensus Signatures

Set type: small molecule perturbation
Association: gene-small molecule associations by differential expression of gene following small molecule perturbation
Measurement: gene expression by L1000 assay

Increased expression (271):
RPS23 TNFAIP1 RPL41 EHBP1 TYRO3 RPL7A RPL27A TET3 TGM2 PLCB2 ABI2 PIP4K2B SENP3 MDN1 RPS10 RPS18 PBX2P1 RPL23A MACROH2A2 TRAM2 RPLP0 DOCK2 KLC2 LMO1 RPAP1
TDP1 AVEN MAPK14 FAM222B TBKBP1 GALT PLXNA3 POGK ZNF276 RPL39 TRAPPC10 SIK2 ZNF609 MTHFSD GBP1 TCF3 UNC119B CFL1 RPL31 MELTF MUS81 NOL6 RPL32 PSKH1 DENND4B
RPL30 NKX2-1 FAM20B YIF1B DST CHST3 SCMH1 ZNF106 MED22 NOX5 FAM124B PPP6R2 WIZ EXOC2 VIL1 MDFIC APOA4 CAMKMT GLI1 JPT2 COL4A2 ZKSCAN3 TSPYL4 NOTCH3 PDCD11
INSRR CTRL SIPA1L3 CRTC1 ELK4 TMCO6 ENTREP3 NF1 WNT10B ALDH3B1 PWP2 PCDHA5 SFTPA2 CLIC3 TAF6L BACE1 CBX6 MYH10 PREB CDX2 PAPPA CEACAM4 STAT6 TNPO2 UPF1
ZBTB7B SCARA3 KDELR3 KDM8 CFAP74 HEG1 ATP2B4 CELP STAT5B PIGO TP63 ROBO3 DTX3 NAT10 SLC29A1 R3HDM1 SPHK2 CLEC16A MMS19 GPR107 LIMK1 KYAT1 TRIM16 MALL DDR1
CDC42BPB ZMYM3 CAD TBC1D22A WDR3 EPB41L4B RXRA FHL3 RRP1 DVL3 OPRK1 HLA-DOA KRT6A OR12D2 SPRR3 TCEA2 FSTL3 SSH1 ITSN1 ROM1 UBL4A KCNAB3 ABCA6 ORC2 CCDC51
MFAP2 ARHGEF15 TMEM43 BCL2L2 EDAR MTOR RRS1 TNS4 TGIF2 OBSL1 AAAS SETD1A PRB3 ALDH18A1 RPS24 ARID3A IGFBP4 MYO7A NUP62 MC1R PAFAH1B1 SLC35C1 CCL22 LTA EPS8L2
INS SPRR1A MYO1E GRHPR CLCN2 PACS2 SIT1 ANKRD26 GAST HERC2 CTIF MLLT11 BRD3 RARG MBTPS1 WDR4 CHD3 PKP1 PPRC1 SLC5A6 GRWD1 LRP5 MDFI PNLIPRP1 RABGAP1
FGFBP1 SMAD6 NDST1 ST6GAL1 RPS4X ERBB2 PRRC2B PRKD3 CDA PIAS3 OR7A10 SNHG14 NOLC1 RPL9 APBB3 EVPL UPK1B SPRR1B SH3BP1 CYP26A1 EXOSC7 MYL10 CD1A SCRN1 USP7
ZBTB22 CYP2D7 CPSF7 INTS3 SERPINE1 SEC14L1 DPEP1 ELK1 SART3 EXTL2 DOLK FANCE ELN METTL13 CUL7 RING1 CASR IGFALS PAIP2B CDC42BPA GUCA1B DNAJC13 BICRA DOCK1 TBC1D2
BYSL AGPAT2 CYB561 CACNG5 PKP3 DDX31 SMARCC1 SLC7A6 C3orf36 INF2 LINC01260 RAD51D PALB2 SLC9A5 MBL1P N4BP3 SLC29A2 EHMT2 GTF2IRD1 PSTPIP2 HSD17B8

Decreased expression (235):
TMEM50A, TMCO1, LINC00588, KCNE4, TCP10L, CTSL, FAABTP, CLCN5, NME1, GRM7, ABI3BP, VEZT, PEG10, NRIP3, STMN1, PNP, CENPU, MMP27, PPFIBP1, EIF5A2, GRM5, SCGB1D1, ST8SIA3, H3-3B, LGALS3,
BTN1A1, AK5, COL8A2, DNAJC28, WDR45B, POLR1D, SMIM14, ATG14, FBXO4, SCN1A, PPEF1, BUD31, FAM76A, GDF15, RB1CC1, SUB1, SLC5A4, IFNA5, TRPC6, FBXL14, LAMP2, SCIN, ENOX1, TAS2R13, CSRP2,
GAGE1, GPM6B, RAPGEF4, KANSL2, FAR2, MTHFD2, IL37, GPR18, ZNF345, FLCN, GPR17, TEAD1, SNRPN, UNC5C, TKTL1, CT55, PYCR1, MC2R, RUNDC3B, FBXO5, IFNA14, ARL6IP1, GLA, CCNG2, HSD17B7,
ETNK1, UGDH, SLC31A1, PRKG1, ADAP2, MBTD1, EIF4A3, ARG2, ATP6V1D, GHR, SLC45A2, GRIA3, HS3ST3B1, H2AC25, CORIN, ZNF394, ZNHIT1, ZNF440, PYHIN1, HMMR, CCDC30, RALGPS2, BTG4, MYH15, ZNF362,
AMELX, LRRC37A3, RBBP7, HNRNPH2, FRMPD4, SPATA6, PAIP1, NARF, DHX40, FAM110B, PRPS1L1, CDS1, NPTX2, PAQR3, BNIP3L, SIRT1, STC2, EXPH5, KCNK7, PPP2R3C, RAI2, TFIP11, RACGAP1, CHIC2, NRIP1,
WASL, RBMXL2, SEMA3A, CDKN2D, TBPL1, PPT1, SYF2, BLZF1, PDHA1, ZNF44, PPP1R9A, PELO, PPP4R2, HBP1, GRM6, TNFSF13B, ANKMY2, NEU1, EPPIN, H2AZ1, KLHL28, LAPTM4A, MAGT1, SYBU, CDR2,
KLHL29, CFAP68, UGCG, GSTT1, TMBIM4, PAFAH2, SIGLEC15, RNF139, SLC4A8, DDX43, SEPHS2, MAGEB2, MATCAP2, ZNF10, POM121L2, ZBTB10, DCAF4, HMOX1, CACNB2, MOSPD1, CNIH4, RYBP, CLGN, CNKSR2, GSC2,
TUBB4A, USP1, IMPA1, CDK7, ATP6V0B, GPR19, LIFR, NHS, ZFP30, HRK, ADGRV1, LAMP5, ZMYM5, TAF13, BTBD18, MAN1A1, TMEM144, HFE, TRIM23, ACSL6, RBBP5, PLCB1, OSBPL8, YPEL1, RORA,
SSR2, CADM3, TMEM106C, PIK3R3, PROX1, LDLRAD4, TAX1BP1, DDI2, YIPF6, ARMCX5, DHRS2, NDUFB11, R3HCC1L, OR2B2, CTAGE1, MRPL44, CCDC28A, ZNF223, KATNA1, ZNF410, GP6, THAP9-AS1, FOXN2, SP4, AIPL1,
TUBA1A, ZNF484, CCR8, ZMAT5, FAM186A, SDCBP, PGRMC1, NPY2R, GUSB, NOL3
